Organism: Homo sapiens
Source: Harmonizome dataset LINCS L1000 CMAP Chemical Perturbation Consensus Signatures
Set type: small molecule perturbation
Association: gene-small molecule associations by differential expression of gene following small molecule perturbation
Measurement: gene expression by L1000 assay

Increased expression (14):
SYNGR3, ZNF586, YME1L1, XIC, RRP8, ZNF134, STXBP1, DHRS2, ACSM3, CNTNAP2, POLG2, MOG, CCDC88A, GTPBP4

Decreased expression (10):
RPS4Y1, ZDHHC6, EGR1, CLDN15, BID, GLI2, KANSL3, ETFB, ENTPD5, GAB1

Set: ramifenazone
